Organism: Homo sapiens
Source: CM4AI KOLF21J CRISPRi Gene Perturbation Atlas, Harmonizome

Up-regulated genes (244):
LYLDT1, CDRT15L2, GOLGA6L6, TMPRSS13, ARK2C, NPEPPS, ACO2, OR1R1, OR4D9, CNGB1, SP7, DLK1, SLC32A1, SHOX2, GTF3C4, DOHH, LAX1, TBX15, ERVV-2, PPP1R14C, MAP3K7CL, MAP3K13, ITGAM, PLA2G1B, CCL3,
HHATL, EPX, GPX8, RAB30, DNAAF1, SIRPB1, ZCCHC12, KIAA1210, TMEM245, CCL5, NCKAP1, SEPTIN10, GLRB, ANG, FLNC, TNNI1, DNAI7, RNF6, HMGCS2, POTEA, VAX2, NDUFB4, SLC5A1, MUC17, PCDHB14,
KAZALD1, CCL27, MAGEA12, PCDHGA4, OOSP1, GAB4, CUEDC2, GPT, BCL7B, NELL2, KRABD3, RSF1, TARM1, RIIAD1, NMT2, INSL3, GALNT5, LZTS3, KLHL35, NOD2, CAMK1D, ITGBL1, ADTRP, DHX37, SMPX,
CELA3A, ANP32B, TAS2R13, LRRC72, TBCD, CFAP299, ERMN, TLX2, IL12RB1, TMEM217, PEX19, GZMM, MRLN, SGMS1, TECRL, PLAAT4, TMIGD2, TMPRSS3, NAT16, ADGRF4, PHOX2A, ANXA8, SIN3B, BARX2, SCGB3A1,
CLEC6A, PODN, VSIR, LAMP3, ABCC12, H4C14, ANGPTL8, PRSS1, MUC20, SGCA, SPPL3, HIC1, TBX20, ANO6, CCDC83, CD300LF, CDH5, GABRA6, OR3A1, TRPA1, RAB7B, C19orf67, ZFP90, SLC23A3, XPC,
VPS41, DRD2, H3C3, MAEL, ANKRD33, TPPP, WNK4, SLC34A1, PSME3IP1, CRYAA, DNAJC5G, TAS1R2, TMEM71, HINFP, LOC128125822, EFCC1, SMIM5, CYP4F12, EXOC1L, MYO1C, APOC2, DTX2, FOXC2, BET1, ADGRA1,
CCR6, FGD2, OR4F17, PTGIR, RUNX2, KLF17, CIMIP4, FAM240A, PTGS2, ITK, AGAP2, SLC10A5, CCDC70, SUMO1, PMS1, DTHD1, FGFBP2, MYH7, SRR, ARL17B, FCMR, PODNL1, IDI2, UBXN10, HRH4,
PRAM1, EDNRB, SDR16C5, SAG, ATP1A4, EP300, PRICKLE4, TOMT, MYCT1, OR51E1, KCNU1, EGR2, TTC7B, DCDC2, CXCR2, DNAAF8, CYP19A1, RBFA, TNFRSF9, APOA2, HLA-DQA1, PPP1R3A, NDUFS4, KLHL33, TPSD1,
CLEC4C, RDH8, PRSS57, OR13G1, LOXL4, BLOC1S5, TMEM95, FAM163B, GPR25, GCM1, ACTL10, ARMC6, FRS3, DLX2, C3orf80, CFAP157, SC5D, MFAP4, FGFBP1, ABCA3, PAG1, CPNE3, WDR3, AGTPBP1, PGBDF,
MCM5, KCNK9, PAX8, ACTR3B, OR8D1, RPL26, PLIN1, C1orf141, YIPF7, CCNB3, MAGEB17, HPX, UPK1B, ZNF648, CCDC198, UGT2B17, SLC7A8, CTNND1, SLC39A12

Silenced gene: UNCX
